Screen: Cell-essential genes in OSC-20
Species: Homo sapiens
Database: BioGRID ORCS
Description: Genes with a Scaled Bayesian Factor (BF) greater than 0 were identified as fitness genes (hits) for this cell line in this CRISPR screen. The modified BAGEL analysis computed gene-level BFs by the sgRNAs by averaging them instead of summing them. A 5% FDR threshold was used.
Cells: OSC-20 (Tongue Cancer Cell Line)
Setup: Timecourse, 14 Days
Phenotype: cell proliferation
Library: Human CRISPR Library v.1.1 (CRISPRn, knockout, Cas9)
Format: Pool, negative selection
Genes scored: 17995
Analysis: BAGEL
Hit criterion: Score.1 (Bayes Factor) > 0.0
Study: Behan FM (2019), PMID 30971826

Hits (1481):
YRDC, YAP1, XAB2, WEE1, WDR33, VPS28, VCP, UBL5, UBE2I, UBA52, U2AF1, POLR1F, TRAPPC8, TOP2A, THOC2, TCP1, SS18L2, SRSF3, SRP54, SPC25, SPC24, SNRPG, SNRPF, SNRPE, SNRPD3,
SNRPD1, SNRPA1, SNRNP200, SMU1, SF3B5, SF3B3, SF3B6, SF1, SEC61A1, SBDS, SARS1, RUVBL2, RTF2, RRM1, RPSA, RPS8, RPS7, RPS4X, RPS3, RPS28, RPS23, RPS21, RPS20, RPS19, RPS18,
RPS16, RPS15, RPS14, RPS12, RPS11, RPL7, RPL5, RPL38, RPL37A, RPL36, RPL34, RPL32, RPL31, RPL30, RPL3, RPL26, RPL23A, RPL23, RPL21, RPL19, RPL18A, RPL17, RPL15, RPL13, RPL11,
RPL10A, RPA1, RGPD6, RBMX, RANGAP1, RAN, QARS1, PUF60, PSMC4, PSMC2, PSMB3, PSMB1, PSMA6, PSMA3, PSMA2, PRPF8, PRPF38A, PRPF31, PRPF19, POLR3B, POLR2K, POLR2C, POLR2B, POLR2A, POLD1,
PLK1, PKMYT1, PHF5A, PHB1, ORC6, NUTF2, NSF, NPIPA5, NOP58, SNU13, NEDD8, NARS1, NAPG, NAA50, NAA38, MFAP1, MED11, MDN1, MCM7, MAK16, MAD2L1, LSM7, LSM5, LSM3, LSM2,
LCE1E, KIF23, KIF11, KANSL2, HNRNPK, HMGCS1, H2BC15, H2BC7, HINFP, GTF2B, GSPT1, GINS2, FAU, FAM86B1, ESPL1, ERH, EIF4A1, EIF1AX, EEF2, EEF1A1, DTL, DHDDS, DARS1, DAD1, CTDP1,
CSE1L, INTS11, COPB2, CLP1, CKAP5, CDT1, CDK1, CDC27, CDC16, CCT3, BRF2, BIRC5, BCL2L2-PABPN1, AURKB, ATP6V1A, ATP6V0C, ARIH1, ANAPC10, ANAPC1, ABCE1, AARS1, SYMPK, POLR3A, PSMC3, SAP30BP,
NCBP2, FBXO5, SUPT16H, PSMB4, CDC23, CCT8, PRELID1, WDR75, SRSF2, KARS1, DONSON, CIAO3, SEC13, NIFK, RPL27A, CRNKL1, RPL6, RRN3, NUP93, SNRNP35, NCBP1, DDX54, DDB1, POLR2F, GTPBP4,
DYNC1I2, RPL12, MYC, ARL2, GINS1, CPSF3, RACGAP1, CCNK, NAA15, PSMC5, HSPA9, ECD, RBX1, SRP19, POLR2G, MAT2A, CDC5L, PSMD6, PPAN, KIN, SEC61G, NCAPH, PLRG1, RPS5, TOP3A,
ERCC3, NIP7, SF3A3, IARS1, GTF2E2, EIF4A3, DHX8, SLU7, GINS4, SACM1L, PRC1, NEDD1, TICRR, PSMA7, HAUS4, NPAT, SUPT6H, ACTR10, POLR1B, EIF3A, WDR43, RPA3, RCC1, RPL8, PSMD11,
PAFAH1B1, AQR, NUF2, DDX18, SRBD1, IGBP1, XRCC6, PHB2, PPP1R10, CENPM, PRPF4, PCNA, CHEK1, TRMT112, PHAX, RPS27A, ALG11, COPB1, SUPT5H, MED6, HEATR1, RPL13A, RBM39, PSMD12, RPF2,
EIF2B5, PSMA1, MIS12, TSG101, RPA2, TUBGCP4, H2BC3, PSMB2, OGT, SPCS3, NUBP1, SSU72, COPZ1, CHAF1B, RPL24, CCNA2, SPDL1, UPF1, CDC7, CDC37, SNW1, NAPA, ISCU, PNN, CENPK,
SF3B4, HAUS1, DTYMK, CDC45, COPS5, EFTUD2, CTCF, DYNLRB1, ZNF407, SRSF7, EIF3I, RRS1, RPAP1, CENPW, SMC4, CEP192, EIF4E, VARS1, ELL, VPS25, ATP6V0D1, EIF3D, INTS2, LONP1, SF3B2,
PSMD3, SRSF1, CMPK1, PSMB5, USP39, CDK7, LSM4, MARS1, MED20, CDK9, NOP56, RHEB, EIF3CL, ELOB, TANGO6, GPN1, TONSL, CNOT3, DHX37, MED28, MED14, BUB3, AAMP, DCTN4, U2AF2,
WDR1, CWC22, KAT8, NVL, EIF2B2, PLGLB2, TUT1, YARS1, SNRNP25, SART3, NUP85, UBTF, SKP1, LARS1, PSMA4, GMPPB, BUD31, EPRS1, EIF3B, EIF2S3, DHX15, PFDN6, EIF1, FARSB, MCM5,
MZT1, CFAP298, SKA1, PMF1-BGLAP, POLR3E, SNRPD2, PRPF38B, HAUS3, FCF1, SDAD1, BYSL, TNPO3, TOPBP1, MEPCE, NUP205, RRM2, EIF2B4, GOSR2, DUT, RSL1D1, NUS1, CHMP2A, PRMT5, MCM2, NSA2,
PSMC6, CHMP6, MED31, NSL1, CPSF2, ARCN1, SDE2, KPNB1, POLR2E, USPL1, COPS2, SNRNP27, RBBP6, POLR2D, CENPN, HCFC1, SLC7A6OS, RPL18, CARS1, RPL7A, ANAPC5, NUP88, PABPN1, MCM6, UFD1,
CDC20, NCAPG, TUBGCP5, ATP6V1E1, PRIM1, TSR2, MED21, POLR2L, THOC5, YKT6, CCT6A, CIAPIN1, MED29, POLR3F, TPX2, CDC123, TAF6, WDR46, CHAF1A, ZNHIT2, COPE, COPA, INTS9, PDCD7, COPS6,
RPLP2, H3C13, RPL35A, RPL7L1, NOPCHAP1, PRELID3B, BUD23, ALG1L1P, DCTN6, ATP6V1B2, PES1, PSMB7, COPG1, PSMD7, SKA3, NUDT21, DDX56, TXNL4A, RPS9, PDCD2, RPL14, PSMD14, POLR2I, IMP3, DDX10,
YJU2, NRDE2, SEH1L, RSL24D1, SNAPC3, RBM22, SNRNP70, ANKLE2, PWP2, INTS7, SGO1, LTV1, STX18, CDC6, GRB2, AKIRIN2, CCT2, MTOR, RPLP0, EIF2S1, EFL1, DHX16, KRR1, PPP1R12A, ETF1,
RBM17, SLC39A7, DBR1, CLNS1A, TIMM23, SMC1A, POLR3H, CDK11A, CENPC, RIOK1, RPL4, MTREX, KIF4A, EIF2B3, DDX47, HAUS6, RRP9, RIOK2, TRAPPC3, RNGTT, MASTL, RBM25, CCT7, ATR, NUP62,
NUP43, NAT10, ZC3H8, SF3A1, MED30, RUVBL1, PFDN2, NKAP, DHX36, USP5, RBBP4, POLE, GNL3, PPWD1, ANAPC2, UTP6, RAE1, PCBP2, TTK, GABPA, ZWINT, ATP2A2, NUP133, INTS4, RPS13,
SAP18, NRBP1, POLE2, H2BC9, INCENP, BRD4, TMEM258, CENPE, SPOUT1, SRRT, H2BC4, UTP15, BRF1, CTR9, TUBGCP3, ACTR2, FBL, ANAPC4, ELOC, HAUS7, LAMTOR3, TRRAP, KNL1, GPKOW, SF3A2,
CAPZB, MED4, GINS3, ALG1, TUBGCP6, COPS8, TBC1D3F, TBCD, EIF3C, DYNC1H1, SCD, PSMD13, UBAP1, SMC6, ORC1, PSMA5, PGAM4, PMF1, NCAPH2, AHCTF1, AFG3L2, POLR2H, SRP72, ALG2, SMC2,
DSN1, ZNG1C, SFPQ, PDPK1, LAS1L, ATP6AP1, RBM14, DDX49, CRKL, WDR70, EIF3G, POLA2, PNO1, BUD13, UTP20, POMP, ALYREF, TUBA1B, SAE1, RAC1, RPLP1, RPL27, PAF1, NDC80, NOL10,
HSPA8, DHX38, PSMD1, ATP6V1D, TARS1, MPHOSPH10, TBP, H2AC14, KCMF1, GTF2E1, PLK4, YBX1, NUP160, RNF113A, H2AC16, PPP2R3C, TAF1B, SCFD1, BMS1, PPIL2, SON, WDR12, SNRPB, SNAPC4, TLK2,
HYPK, SETD1A, TUBA1C, MARK2, MED22, NOP14, RNPS1, MAX, EXOSC7, CHERP, PPP2R1A, DDOST, LUC7L3, PCBP1, GNL2, RPS10, CLSPN, AURKA, SNAPC2, RPS6, EXOSC9, SRP68, NCAPG2, CRCP, ALDOA,
HSPA13, ACTL6A, TRAPPC11, FAM32A, TUBGCP2, RPS24, SNAPC1, RACK1, RAD21, TFIP11, EIF3F, MCM3AP, ISG20L2, NOL7, HMGCR, TXNL4B, DHFR2, HAUS5, ABCB7, SSRP1, NUP54, RPS15A, CCNH, HNRNPC, GPN2,
DDX3X, XRCC5, SNRPB2, MTBP, FCGR1BP, RPL35, GTF3C1, NRF1, DDX20, WDR3, NFS1, NUP155, ATP6V1G1, ACTB, RPS2, RPP38, WDR36, SLC35B1, UTP18, POLD3, RCL1, URI1, SIN3A, DCTN3, PPP1CB,
TGS1, TEAD1, TOP1, HAUS2, WDR82, CDC73, RPL36A, MCM4, UTP11, MED26, ABT1, POLR1C, MCM10, SBNO1, RFC5, TIMELESS, SNUPN, GBF1, UPF2, KRTAP5-10, FARSA, TTC27, POLR3K, ELAC2, TRAPPC5,
NAA10, PSMD2, WDR7, GGTLC2, BOLA3, CDC42, EXOSC3, RGPD2, RFC4, ERVW-1, RRAGA, WARS1, RPL28, ZNG1A, RINT1, BANF1, ZCCHC9, PCF11, RRP1, RNPC3, USP17L5, POTEM, NLE1, WDR77, PPP1R7,
PSMC1, KRTAP5-6, PRPF6, NMD3, METTL16, AATF, GPS1, EIF3E, GPN3, UBB, NUP214, ZNF830, VHL, ECT2, MCM3, RRP15, CCT5, TRAPPC2, CLTC, 729574, EGFR, UBA1, CDC26, TUBG1, UTP25,
RBM8A, LSM6, GTF2F1, ARGLU1, LIN9, ATP5MG, UBE2H, POLA1, RBM42, THAP1, PRAC1, EIF6, UBE2C, TAF1, LSG1, ZPR1, THOC1, YPEL5, DCTN5, DHX9, CELSR2, TUBB4B, DDX41, COPS4, DNAJC17,
LIN52, NOL9, MIX23, CFL1, ISY1, ABCF1, NOB1, RPN2, H2AC15, PGD, RPP21, EIF2S2, RTF1, CACTIN, RPS19BP1, NCAPD3, NOL11, SKA2, HAUS8, GTF2A2, ACTR1A, RBM19, PPP1R2, GRPEL1, DDX6,
CEBPZ, EAF1, ARHGEF7, BRIX1, DCTN2, CSTF3, PRPF40A, GTF3C2, PAM16, ZNF207, PMPCA, NUP153, PRP4K, PMPCB, IK, GTF2H2C, ZBTB35, KIF20A, RABGGTB, ATP6V1H, IPO7, PSMG4, SMS, ELP4, PCM1,
CAB39, VDAC1, PRPF18, ATP6V1F, YTHDC1, XPO1, PCDHA8, NFYC, DPH3, EXOSC4, THOC7, TBCC, NFYA, NUP107, TAF1A, H3C14, POLR1A, RPN1, MYRF, NUP58, IFITM3, NPLOC4, DENR, SENP6, WNK1,
SYVN1, PISD, NACA, SPRTN, DDX55, EGLN1, VPS18, SLC4A7, FNTA, RFC1, MED27, DNTTIP2, SLBP, POLR1E, RNF103-CHMP3, WDHD1, CCDC59, RPL37, SEM1, ATP6V0B, RRP7A, ATP6AP2, GOLGA6A, HJURP, TAF12,
BCAP31, CDC40, GTF2A1, MT1E, CENPL, UBE2N, RPF1, POP5, DNAJC8, PRPF3, CMC2, GARS1, MED7, CIAO2B, BUB1B, BACC1, ATP6V1C1, FIP1L1, NCAPD2, ATP5F1A, UBE2D3, TERF1, NHLRC2, VPS52, GEMIN5,
RBMXL1, DDX46, ZBTB17, XRN2, TSC22D2, NOL6, TPR, ZNF85, U2SURP, CENPT, MMS22L, BOP1, PSMB6, SFSWAP, RPL22, RAB1B, RRP12, TIMM44, RBBP8, ATRIP, ATP1A1, UTP4, ARPP19, SSB, LCE2D,
EXOSC2, INTS3, PKN2, SRCAP, ZMAT5, ELP2, PPP1R8, TOMM22, AGAP6, FSAF1, WBP11, GNL3L, DKC1, CDCA8, POTEI, LCE2C, MAP1LC3B, SMARCE1, KRTAP4-11, TMEM183A, NOP16, HNRNPL, DMAP1, ARMC7, WTAP,
PREB, TSLIG1, NDUFB3, POLR3C, TAF1C, PDRG1, DDX24, SPCS2, AK6, POLD2, LYRM4, CNOT1, LCE1F, EWSR1, EIF5, CNOT7, IDH3A, ZNF335, ANAPC11, PPIAL4G, RPAP2, KRTAP4-2, DEFB128, TAF10, KANSL1,
USP10, DDX51, NOC4L, ZNF431, PABPC1, POP7, FKBP1A, RPP40, SRFBP1, NOC2L, SRP9, RBMX2, URB1, USP8, CTU1, NHP2, RNMT, MRPS21, ZNF492, RARS1, NUCLEOLIN, NUP98, MYO15A, MAGOH, KCNJ9,
LLPH, IMP4, UBA2, FUBP1, PDCL2, BET1, ARF4, DDX23, RPS25, SNAPIN, MED17, RFC3, CHMP3, ACOX1, SNRNP48, KRTAP9-4, ERCC6L, VBP1, NGDN, LAMTOR4, MED10, ANLN, OPA1, LTO1, CADM4,
PFDN5, SMG5, RMI1, CEP85, EBNA1BP2, TAF7, LCE2A, NOTCH2NLA, PTTG1, RABL2A, SRP14, PFDN1, TP53RK, SCYL1, RBBP5, CCDC174, UQCRFS1, EIF5A, HUWE1, NUFIP1, KLHL27, LAMTOR2, NSMCE3, DIAPH3, KRT8,
UXT, CCNYL1, EFR3A, CPSF6, PAK1IP1, SMG1, ESF1, UBE2NL, TBCA, EIF1AY, CDK6, COG3, SF3B1, ESS2, PSMG3, NOP9, CRCT1, CFLAR, TM2D2, TMA16, TRNT1, HSPE1, BCCIP, ERCC2, CCDC144A,
REST, YAE1, SRPRA, CENPI, SMC5, SNRPC, GTF2IRD2, TARDBP, BTAF1, SNF8, EXOSC5, ACIN1, HAPLN2, GEMIN8, CWC25, EIF5B, UBQLN4, TRIM49D1, KRTAP19-6, NUDT4, WDR5, RABGGTA, RSPH9, PNISR, DDX27,
DUXA, NPAS4, SCARF1, KBTBD3, CTNNBL1, ARL4A, FAM91A1, RFC2, VTI1B, HMGB3, KRTAP5-11, MT1B, COX7B, VMP1, CHMP4B, GRAMD2B, ZBTB11, PPA1, UTP14A, PZP, TRAPPC1, HSPA5, BDP1, COX17, TVP23C-CDRT4,
APIP, WDR25, TIPARP, THOC3, SOD1, RPTOR, NSMCE2, NUMA1, INTS5, H2BC8, GGTLC1, ARPC3, SMG6, EP400, LRRK2, EIF2B1, LTF, BTF3, LGI1, PKM, BORA, HYOU1, RBM28, CPSF1, CNTNAP3B,
TSR1, NOP53, VPS35, CCT4, ATXN10, EXOSC8, FTSJ3, CCDC86, PRG4, ZMAT2, TUBG2, COX19, YWHAE, PAPOLA, RCOR2, TOMM40, THAP5, HMGA1, DPAGT1, PTMS, ALDH9A1, PGAM1, ELP3, ADH5, PRR13,
TRAPPC13, SVBP, SLC39A10, H2BC6, MIS18BP1, ZNHIT6, PDCL3, ZRSR2, EGR2, WDR26, DRD5, UBA6, GTF2IRD2B, ILF3, URM1, EEF2KMT, PTP4A1, TNPO1, PRAMEF6, GTF2H4, RAD17, LSM11, ASH2L, CDK5RAP3, H2AJ,
RAB6A, ZNF320, POLR1G, RPP30, RFT1, TBC1D20, ETFRF1, AMY1B, PRMT1, KLRC4, MTIF2, ACTR3, DYDC1, TOX4, UBE2V1, DDX11, RAB1A, PAICS, XPO7, DDX43, EIF4G1, ZNF705D, VCX2, PTPN11, ARHGAP11A,
TAAR1, ZNF501, PDAP1, FDX2, PDSS1, GAB4, POLR1D, CHST8, PCID2, NFYB, MLST8, CENPA, STIL, H3-4, VIRMA, PARL, CERS3, GK, RMP24, DDA1, HNRNPM, PYROXD1, SLC25A38, RUMY4, RAMAC,
NOC3L, CTDNEP1, CEP290, GABPB1, GTF2F2, MMP8, RAD51, ALOX5, EPG5, UQCRH, GGPS1, SLC25A3, TMEM165, GRAP, RPAP3, ANKRD36, SMARCA5, INTS1, GKN2, RNF212B, RNF4, RGL4, ARHGAP19, IGLON5, MAEA,
FAM133A, ABHD17A, AKR1B15, AFG2B, BNIP3, BARD1, TAS2R10, WAPL, ZNF212, CRIPT, TCEAL3, ICE2, ARPC2, DTWD1, UQCR11, PIWIL3, H2BC13, PDCD11, XRN1, GDF1, COXFA4, H2AC12, ILF2, TRMT10C, STXBP5L,
EHMT2, HORMAD1, ANO3, RMP64, TUBB, TFDP1, KRTAP5-1, POLR3D, ZNF574, RANBP9, NECTIN4, H2BC11, RNF8, MPRIP, NFE2L3, PUM2, HPCAL1, ZC3H13, URB2, DNAJA3, ITM2B, BRPF1, SORL1, MCRS1, LENG8,
ELP1, GEMIN2, TRMT11, VWA5B2, ARID2, TM2D1, KANSL3, RPE, RAP1B, ALPK3, OSTC, TINF2, AVPR1A, TIMM9, CBX3, WBP1, KAT5, FCGR1A, OXA1L, GTF3A, NOL8, MCPH1, SUCLA2, WDR18, PRKACG,
SRSF11, MRPL34, PFN1, OIP5, ZC3H18, ZNF92, TRAM1L1, NOP10, CHCHD4, EMC7, LACC1, OMG, GAS2, MBTPS2, SCAF1, ELOVL4, RLIM, KLRC2, POU5F1, ALG5, TRIM37, TMED10, TMEM230, TBCE, MRPL43,
LMNB1, SUGT1, CROCC, HARS1, RHOQ, BRI3, ZNF705G, HNRNPA1L2, UPF3B, RBM48, UBC, MTRF1, AP1S2, PLG, PIGC, COX6A1, EIF3J, REPS1, UGT2A3, SCAF11, NUBP2, ITIH3, PPRC1, GTF3C4, RALBP1,
DEXI, AUP1, PLA1A, GIPC2, DDX52, VPS37A, LMO7DN, SCG5, ARL1, CTAGE9, RILP, TUBA3D, FAR2, OSBP, IL3, CHMP2B, UBE2D4, EXOC1, KRTAP5-3, DR1, DEFB129, TOR1AIP2, METAP1, DSCR4, CHCHD3,
LGALS9C, HSF2, CENPH, GAREM1, RAD18, ZNF236
